# oxymetazoline-2114

Organism: Homo sapiens
Source: Harmonizome dataset CMAP Signatures of Differentially Expressed Genes for Small Molecules
Set type: small molecule perturbation
Association: gene-small molecule associations by differential expression of gene following small molecule perturbation
Measurement: gene expression by microarray

Increased expression (99):
- ABHD2 (abhydrolase domain containing 2, acylglycerol lipase)
- ADGRB2 (adhesion G protein-coupled receptor B2)
- AGPAT2 (1-acylglycerol-3-phosphate O-acyltransferase 2)
- AP1S1 (adaptor related protein complex 1 subunit sigma 1)
- AP2B1 (adaptor related protein complex 2 subunit beta 1)
- APC (APC regulator of Wnt signaling pathway)
- APLP2 (amyloid beta precursor like protein 2)
- AQR (aquarius intron-binding spliceosomal factor)
- BAX (BCL2 associated X, apoptosis regulator)
- BMP1 (bone morphogenetic protein 1)
- BTG2 (BTG anti-proliferation factor 2)
- CACTIN (cactin, spliceosome C complex subunit)
- CD58 (CD58 molecule)
- CDK6 (cyclin dependent kinase 6)
- CDKAL1 (CDKAL1 threonylcarbamoyladenosine tRNA methylthiotransferase)
- CELSR3 (cadherin EGF LAG seven-pass G-type receptor 3)
- CLIC2 (CLIC family member 2)
- CNOT4 (CCR4-NOT transcription complex subunit 4)
- CROCC (ciliary rootlet coiled-coil, rootletin)
- CYP1A1 (cytochrome P450 family 1 subfamily A member 1)
- DCTN2 (dynactin subunit 2)
- DNAAF1 (dynein axonemal assembly factor 1)
- DUSP2 (dual specificity phosphatase 2)
- EML2 (EMAP like 2)
- EMSY (EMSY transcriptional repressor, BRCA2 interacting)
- EPHB4 (EPH receptor B4)
- EYA4 (EYA transcriptional coactivator and phosphatase 4)
- EZH1 (enhancer of zeste 1 polycomb repressive complex 2 subunit)
- FLI1 (Fli-1 proto-oncogene, ETS transcription factor)
- FNDC4 (fibronectin type III domain containing 4)
- GIT1 (GIT ArfGAP 1)
- GOLGA2 (golgin A2)
- GPRIN2 (G protein regulated inducer of neurite outgrowth 2)
- GRIP2 (glutamate receptor interacting protein 2)
- H2AC17 (H2A clustered histone 17)
- H3C8 (H3 clustered histone 8)
- HIRA (histone cell cycle regulator)
- HLCS (holocarboxylase synthetase)
- HOOK1 (hook microtubule tethering protein 1)
- IGFBP5 (insulin like growth factor binding protein 5)
- INKA2 (inka box actin regulator 2)
- KCNAB2 (potassium voltage-gated channel subfamily A regulatory beta subunit 2)
- KIF5C (kinesin family member 5C)
- KYNU (kynureninase)
- LAMP1 (lysosome associated membrane protein 1)
- LRRK1 (leucine rich repeat kinase 1)
- LYPD3 (LY6/PLAUR domain containing 3)
- METTL5 (methyltransferase 5, N6-adenosine)
- MFGE8 (milk fat globule EGF and factor V/VIII domain containing)
- MMP14 (matrix metallopeptidase 14)
- MT1M (metallothionein 1M)
- MTNAP1 (mitochondrial nucleoid associated protein 1)
- MTSS2 (MTSS I-BAR domain containing 2)
- NCKAP1 (NCK associated protein 1)
- NR4A1 (nuclear receptor subfamily 4 group A member 1)
- OAS1 (2'-5'-oligoadenylate synthetase 1)
- PAK3 (p21 (RAC1) activated kinase 3)
- PAX8 (paired box 8)
- PDAP1 (PDGFA associated protein 1)
- PDK3 (pyruvate dehydrogenase kinase 3)
- PIGC (phosphatidylinositol glycan anchor biosynthesis class C)
- PLEKHA2 (pleckstrin homology domain containing A2)
- PPP3R1 (protein phosphatase 3 regulatory subunit B, alpha)
- PSORS1C1 (psoriasis susceptibility 1 candidate 1)
- PTPN21 (protein tyrosine phosphatase non-receptor type 21)
- RAB27B (RAB27B, member RAS oncogene family)
- RAD23B (RAD23 nucleotide excision repair protein B)
- REST (RE1 silencing transcription factor)
- RGS4 (regulator of G protein signaling 4)
- RNF43 (ring finger protein 43)
- RPL13P5 (ribosomal protein L13 pseudogene 5)
- RWDD2A (RWD domain containing 2A)
- SAP30 (Sin3A associated protein 30)
- SEMA3B (semaphorin 3B)
- SENP3 (SUMO specific peptidase 3)
- SENP5 (SUMO specific peptidase 5)
- SERGEF (secretion regulating guanine nucleotide exchange factor)
- SIGLEC6 (sialic acid binding Ig like lectin 6)
- SLC48A1 (solute carrier family 48 member 1)
- SLCO1C1 (solute carrier organic anion transporter family member 1C1)
- SMAD5 (SMAD family member 5)
- SMARCA2 (SWI/SNF related BAF chromatin remodeling complex subunit ATPase 2)
- SRCAP (Snf2 related CREBBP activator protein)
- SRRM2 (serine/arginine repetitive matrix 2)
- TBX2 (T-box transcription factor 2)
- TLE1 (TLE family member 1, transcriptional corepressor)
- TM2D1 (TM2 domain containing 1)
- TMEM212 (transmembrane protein 212)
- TMEM259 (transmembrane protein 259)
- TRIM14 (tripartite motif containing 14)
- TRIM62 (tripartite motif containing 62)
- TRIP11 (thyroid hormone receptor interactor 11)
- TRPV1 (transient receptor potential cation channel subfamily V member 1)
- USB1 (U6 snRNA biogenesis phosphodiesterase 1)
- WDR91 (WD repeat domain 91)
- ZNF41 (zinc finger protein 41)
- ZNF510 (zinc finger protein 510)
- ZNF669 (zinc finger protein 669)
- ZNF783 (zinc finger protein 783)

Decreased expression (99):
- CHCHD7 (coiled-coil-helix-coiled-coil-helix domain containing 7)
- ZNF8 (zinc finger protein 8)
- ASPSCR1 (ASPSCR1 tether for SLC2A4, UBX domain containing)
- GNPDA1 (glucosamine-6-phosphate deaminase 1)
- ZNHIT2 (zinc finger HIT-type containing 2)
- ECM1 (extracellular matrix protein 1)
- SLC12A7 (solute carrier family 12 member 7)
- RAB3IL1 (RAB3A interacting protein like 1)
- MRPL52 (mitochondrial ribosomal protein L52)
- CTDP1 (CTD phosphatase 1)
- ARRB2 (arrestin beta 2)
- QTRT1 (queuine tRNA-ribosyltransferase catalytic subunit 1)
- CDIPT (CDP-diacylglycerol--inositol 3-phosphatidyltransferase)
- MAPK12 (mitogen-activated protein kinase 12)
- IMPACT (impact RWD domain protein)
- ACTR8 (actin related protein 8)
- XPNPEP3 (X-prolyl aminopeptidase 3)
- PLD3 (phospholipase D family member 3)
- KYAT1 (kynurenine aminotransferase 1)
- ANKFY1 (ankyrin repeat and FYVE domain containing 1)
- IRAK4 (interleukin 1 receptor associated kinase 4)
- ZNF787 (zinc finger protein 787)
- POLM (DNA polymerase mu)
- ATG16L1 (autophagy related 16 like 1)
- DDX60 (DExD/H-box helicase 60)
- PLEKHF1 (pleckstrin homology and FYVE domain containing 1)
- CDT1 (chromatin licensing and DNA replication factor 1)
- SPEG (striated muscle enriched protein kinase)
- ST3GAL5 (ST3 beta-galactoside alpha-2,3-sialyltransferase 5)
- MYO1E (myosin IE)
- LRRC61 (leucine rich repeat containing 61)
- CRYBA2 (crystallin beta A2)
- FKBP10 (FKBP prolyl isomerase 10)
- ZNF606 (zinc finger protein 606)
- NECTIN2 (nectin cell adhesion molecule 2)
- CATSPERZ (catsper channel auxiliary subunit zeta)
- C11orf71 (chromosome 11 open reading frame 71)
- KLC2 (kinesin light chain 2)
- PC (pyruvate carboxylase)
- ACKR3 (atypical chemokine receptor 3)
- FANCC (FA complementation group C)
- MYLK (myosin light chain kinase)
- ACADSB (acyl-CoA dehydrogenase short/branched chain)
- EVPL (envoplakin)
- GCNT2 (glucosaminyl (N-acetyl) transferase 2 (I blood group))
- POLR1F (RNA polymerase I subunit F)
- SAMD9 (sterile alpha motif domain containing 9)
- DAPP1 (dual adaptor of phosphotyrosine and 3-phosphoinositides 1)
- IREB2 (iron responsive element binding protein 2)
- DPY19L2P2 (DPY19L2 pseudogene 2)
- PEX26 (peroxisomal biogenesis factor 26)
- ARMC6 (armadillo repeat containing 6)
- NBEAL2 (neurobeachin like 2)
- CFAP44 (cilia and flagella associated protein 44)
- PRMT7 (protein arginine methyltransferase 7)
- TRIM21 (tripartite motif containing 21)
- ARL14 (ARF like GTPase 14)
- CAMK1 (calcium/calmodulin dependent protein kinase I)
- PRRG2 (proline rich and Gla domain 2)
- L2HGDH (L-2-hydroxyglutarate dehydrogenase)
- MAST3 (microtubule associated serine/threonine kinase 3)
- SLC38A12 (solute carrier family 38 member 12)
- FUT1 (fucosyltransferase 1 (H blood group))
- ORC1 (origin recognition complex subunit 1)
- CLDN15 (claudin 15)
- MX1 (MX dynamin like GTPase 1)
- DNAJC13 (DnaJ heat shock protein family (Hsp40) member C13)
- CAMTA2 (calmodulin binding transcription activator 2)
- P3H4 (prolyl 3-hydroxylase family member 4 (inactive))
- NPFFR1 (neuropeptide FF receptor 1)
- SLC2A6 (solute carrier family 2 member 6)
- PHGDH (phosphoglycerate dehydrogenase)
- NABP2 (nucleic acid binding protein 2)
- H2AC8 (H2A clustered histone 8)
- DBR1 (debranching RNA lariats 1)
- TLN1 (talin 1)
- SLC27A3 (solute carrier family 27 member 3)
- MRM3 (mitochondrial rRNA methyltransferase 3)
- TRIM45 (tripartite motif containing 45)
- TRPM2 (transient receptor potential cation channel subfamily M member 2)
- TUBB2B (tubulin beta 2B class IIb)
- IKZF5 (IKAROS family zinc finger 5)
- DMTF1 (cyclin D binding myb like transcription factor 1)
- NALF1 (NALCN channel auxiliary factor 1)
- ZMAT5 (zinc finger matrin-type 5)
- HOXC5 (homeobox C5)
- SALL2 (spalt like transcription factor 2)
- FLRT3 (fibronectin leucine rich transmembrane protein 3)
- CABIN1 (calcineurin binding protein 1)
- BTBD2 (BTB domain containing 2)
- KRT16 (keratin 16)
- MVP (major vault protein)
- NUDT3 (nudix hydrolase 3)
- CHMP6 (charged multivesicular body protein 6)
- GID4 (GID complex subunit 4 homolog)
- TGFBR3 (transforming growth factor beta receptor 3)
- CCL20 (C-C motif chemokine ligand 20)
- POMT2 (protein O-mannosyltransferase 2)
- GTPBP2 (GTP binding protein 2)
